Set: Hydroxyurea-400 mg/kg in Saline-Rat-Bone marrow-3d
Species: Rattus norvegicus
Database: Enrichr library DrugMatrix
Set type: genes differentially expressed in rat or human cells and tissues after a compound
Resource: https://ntp.niehs.nih.gov/drugmatrix/

Up-regulated or higher (261):
Lrp1, Nudt21, Rbm17, Dnajc9, Glul, Atp5mc2, Sec31a, Lamtor2, Slco2b1, Lamtor1, Atp5f1a, Rbis, Abhd8, Ctla2a, Numb, Psmb9, Myo9b, Mrpl17, Gins1, Slc25a4, Ddi2, Pcbp1, Lamp1, Papss1, Gripap1,
Cd1d1, Zranb2, Rbbp7, Kcna2, Ifngr1, Npc2, Vps51, Sert1, Pcna, Khk, Shmt2, Kcnj5, Selenop, Cpa3, Ccl5, Nptxr, Mrpl43, Acp5, Mvk, Tap1, Rrp7a, Maf, Pkd2, Tpsab1, Ppp1r9b,
Snrpel1, Fcgrt, Atp2b1, Rpl29, Marcks, Pdlim1, Sms, Mdc1, Rraga, Fcna, Hal, Ssb, Apoe, C1qb, Pklr, Pcolce, Ppp1ca, Rcn3, Ccnd2, Cops4, Larp7, RT1-DMb, Myl11, Tnfsf12, Vps29,
S100a16, Pecr, Gpx8, Cd74, Timm10, Fkbp11, Ccng1, Gpx3, Cyp1b1, Psme2, Pth2r, Rnasel, Lage3, Psme1, Vdac2, Hspe1, Smap2, Pcyt1a, Ubl3, Mrps11, Nipsnap3a, Mrpl10, Psma5, Polr2i, Mrps25,
Baz1b, Isca2, Cdc5l, Dnajc8, Rps20, Kmt5c, Rpl6, Nfe2l2, Rnf114, Slc12a2, LOC100912041, Pmvk, C1qc, Map2k5, Prpsap2, Ibsp, Tubb4b, Dynll1, Flna, Gsta2, Npy, Hspa8, Dnase1l3, Tbca, Ywhag,
Ptgds, Polr1b, Maml3, Ripk3, Gata1, Pip5k1c, Ccl6, Kifc1, Pabir1, Nme2, Tln2, RGD1563521, Ccl2, Emc6, Cdk1, Wdr18, Samm50, Lypla2, Rsl1d1, Mgmt, Cox18, Gstp1, Lsm5, Ddx21, Psmd6,
Slc40a1, Ptpn7, Vamp4, Tmem176a, Mrps5, Mrps7, Degs1, Ubxn6, Cad, Id3, Tcp1, Ctbp1, Eif5, Ogfrl1, Ankrd13c, Grn, Sub1, Tollip, Ap2m1, Col4a1, Tmed10, Katnbl1, Ghdc, Cndp1, Baat,
Ddx27, LOC685548, Hk1, Sae1, Ddx42, Rtcb, Banf1, Rarres2, Rps8, Lat, Cxcl12, Rpl21, Psma4, Col1a1, Inpp5b, Smad5, Vim, Nsmaf, Ctss, Zfp36l1, Rhog, Mcpt1, Ppm1f, Cs, Zfp469,
Mbd3, C2, Coa5, Serpini2, Rai14, Pts, Asic3, Mmp2, Prps1, Farsb, Polr2f, Cstb, RT1-Da, Clic2, Nme1, Col6a3, Clec4a3, Fcgr3a, Aif1, Arl8b, Cma1, Fkbp1a, Ankib1, Kmt2b, Atp6v1c1,
Hmgn1, Dapk1, Acyp1, Itm2c, Bzw2, Ola1, Dusp7, Tarbp2, Tyrobp, Wdr13, Emc10, Col6a1, Mfn2, Slc7a9, Mt3, Shfl, Minpp1, C1qa, Clns1a, Adra1b, Alad, Timm8a1, S100b, Srd5a3, C1qbp,
Samd9, Cavin3, Prdx4, Nedd8, Mybl2, Lgals3, Gpc1, Pmp22, Oser1, Bsg, Ywhah

Down-regulated or lower (339):
Abcb10 Abtb1 Acly Adora3 Adss2 Akt2 Alas2 Alox5ap Als2cl Amfr Anapc11 Anp32e Anxa1 Ap1s2 Arf5 Arhgap11a Arhgap45 Arhgdib Arhgef3 Arl5c Arpc1b Arrb2 Atosb Atp1b3 Atp5f1c
Atp5mc1 Atp6ap2 Atp6v0b B3GNT1 Bcap31 Bcas2 Blk Bloc1s2 Bnip3l Bpgm Brox Brpf1 Bst1 Btg2 Bzw1 C17h6orf62-ps1 Ca2 Calm2 Calm3 Capg Ccdc59 Ccni Cd36 Cd37 Cd47
Cd53 Cdc25b Cdc45 Cdca4 Cdip1 Cdkn2c Cdr2 Cdv3l1 Ceacam1 Cenpt Cggbp1 Churc1 Cirsr Ckap5 Clk3 Clk4 Clta Cmpk1 Cmpk2 Cmtm7 Cnot8 Cnp Cnppd1 Copb2 Cox7a2l
Coxfa4l3 Cpeb4 Cpne3 Creg1 Csrp1 Ctsz Cxxc5 Dazap1 Ddx39a Dek Dennd5a Dhrs1 Dhrs11 Dot1l Dpp4 Dstn Dync1i2 Ebf1 Eef1b2 Eef1e1 Eef2 Eif2ak1 Eif2s1 Emb Etnk1
Ewsr1 Fam117a Fam120a Fam89b Fbl Fbxl5 Fbxo7 Fbxo9 Fcnb Fech Fen1 Fermt3 Furin Gabarap Gadd45a Gapvd1 Gch1 Gclm Gda Ggh Glcci1 Gle1 Gmfg Gnb1 Gpcpd1
Gpsm3 Grk2 Gtpbp2 Guk1 Gusb H2ax H2az2 Hadhb Haus4 Hdac1 Hectd1 Hemgn Hipk1 HIST1H4B Hmbs Hmgb1 Hnrnpa1 Hnrnpk Hnrnpm Hopx Hp Hspa5 Ifrd1 Ifrd2 Igfbp5
Il16 Incenp Ip6k1 Irf9 Isca1 Jchain Kel Kif15 Pnp Kmt5a Larp4b Lbr Lcn2 Ldha Ldhal1 Lig4 Limd2 LOC366772 Lrg1 Lsm12 Lsm14a Lsp1 Lyl1 Lyz2 Maf1
Map2k1 Mat2b Memo1 Mki67 Mkrn1 Mmp14 Mmp9 Mpp1 Mpst Mrps23 Msl2 Msrb1 Mta2 Mxd3 Myh9 Ncapd2 Ncaph2 Ndel1 Ndufa3 Nedd4l Nfe2 Nlgn2 Nnt Nop53 Notch2
Npm1 Nudt16l1 Nudt4 Nup210 Ogt Osbpl9 Ostf1 P4hb Pck2 Pgk1 Pglyrp1 Phf2 Pik3cd Pip4k2a Pkn1 Plac8 Plbd1 Plcl2 Polr2g Popdc2 Ppm1a Ppp1cb Ppp2r1b Prdx2 Prph
Prr13 Prr14 Psme4 Ptp4a3 Ptpn6 Puf60 Pum2 Rab11a Rab24 Rab27a Rab6a Rab8b Raly Rasa3 Rbm10 Rbm39 Rec114 RGD1561181 RGD1564906 Rhoa Rmnd5a Rnaset2 Rnf10 Rnpep Rnps1
Rpia Rpl10 Rpl10a Rpl23 Rpl39 Rps10 Rps17 Rps19 Rps3a Rps6 Rpsa Rrm1 Rsad2 S100a4 S100a9 Sdhb Sec11a Sec22b Selenbp1 Sertad2 Sf3b2 Sgf29 Sike1 Skap2 Slc38a2
Slc3a2 Slc7a7 Sltm Smim14 Smox Snx3 Son Srgn Srsf11 Srsf5 Stmn1 Stmp1 Stradb Stt3b Synj1 Syvn1 Tacr1 Tagln2 Taldo1 Tcf19 Tcp11l2 Tfrc Tln1 Tmcc2 Tmed2
Tmem14c Tmem50a Tmpo Top1 Tpcn1 Tpm4 Tprg1l Trak2 Tram1 Trim28 Tspan8 Ttyh3 Tuba1b Txn1 Txnip Ube2b Ube2j2 Ube2r2 Ubqln4 Ucp2 Unc93b1 Urah Urod Use1 Usp7
Vdac3 Vsir Wbp2 Wdr26 Wdr45 Wipf1 Wtap Xpo7 Ybx3 Ypel3 Zfand6 Zfp36l2 Zfx Zup1
